Set: BRD-K07303502_Arachidonyl trifluoro-methyl ketone_NCIH1836_6.0_h_80.0_um
Species: Homo sapiens
Database: Harmonizome dataset LINCS L1000 CMAP Signatures of Differentially Expressed Genes for Small Molecules
Set type: small molecule perturbation
Association: gene-small molecule associations by differential expression of gene following small molecule perturbation
Measurement: gene expression by L1000 assay

Increased expression (110):
- 1060P11.3
- ACTN1 (actinin alpha 1)
- ADM (adrenomedullin)
- AKR1C1 (aldo-keto reductase family 1 member C1)
- AKR1C2 (aldo-keto reductase family 1 member C2)
- AKR1C3 (aldo-keto reductase family 1 member C3)
- ANXA1 (annexin A1)
- ARHGEF2 (Rho/Rac guanine nucleotide exchange factor 2)
- ASNS (asparagine synthetase (glutamine-hydrolyzing))
- ASPN (asporin)
- ATF3 (activating transcription factor 3)
- ATF4 (activating transcription factor 4)
- AZGP1 (alpha-2-glycoprotein 1, zinc-binding)
- BAG3 (BAG cochaperone 3)
- BTG1 (BTG anti-proliferation factor 1)
- C1orf54 (chromosome 1 open reading frame 54)
- C5AR1 (complement C5a receptor 1)
- CBR3 (carbonyl reductase 3)
- CD24 (CD24 molecule)
- CEMIP (cell migration inducing hyaluronidase 1)
- COL11A1 (collagen type XI alpha 1 chain)
- COL15A1 (collagen type XV alpha 1 chain)
- COL1A1 (collagen type I alpha 1 chain)
- COL5A2 (collagen type V alpha 2 chain)
- CREM (cAMP responsive element modulator)
- CXCL8 (C-X-C motif chemokine ligand 8)
- CYP1B1 (cytochrome P450 family 1 subfamily B member 1)
- DDIT3 (DNA damage inducible transcript 3)
- DDIT4 (DNA damage inducible transcript 4)
- DDX3Y (DEAD-box helicase 3 Y-linked)
- DNAJB1 (DnaJ heat shock protein family (Hsp40) member B1)
- DNAJB4 (DnaJ heat shock protein family (Hsp40) member B4)
- EPCAM (epithelial cell adhesion molecule)
- EPRS1 (glutamyl-prolyl-tRNA synthetase 1)
- FN1 (fibronectin 1)
- FTH1 (ferritin heavy chain 1)
- FYN (FYN proto-oncogene, Src family tyrosine kinase)
- GCLC (glutamate-cysteine ligase catalytic subunit)
- GCLM (glutamate-cysteine ligase modifier subunit)
- GDF15 (growth differentiation factor 15)
- GULP1 (GULP PTB domain containing engulfment adaptor 1)
- H2AC6 (H2A clustered histone 6)
- HERPUD1 (homocysteine inducible ER protein with ubiquitin like domain 1)
- HMOX1 (heme oxygenase 1)
- HSPA1A (heat shock protein family A (Hsp70) member 1A)
- HSPA6 (heat shock protein family A (Hsp70) member 6)
- HSPD1 (heat shock protein family D (Hsp60) member 1)
- HSPH1 (heat shock protein family H (Hsp110) member 1)
- HTR2B (5-hydroxytryptamine receptor 2B)
- ID1 (inhibitor of DNA binding 1)
- IFRD1 (interferon related developmental regulator 1)
- IGF2BP3 (insulin like growth factor 2 mRNA binding protein 3)
- INHBE (inhibin subunit beta E)
- IRS2 (insulin receptor substrate 2)
- JMJD6 (jumonji domain containing 6, arginine demethylase and lysine hydroxylase)
- KDM5A (lysine demethylase 5A)
- KDM5D (lysine demethylase 5D)
- KRT19 (keratin 19)
- LGR5 (leucine rich repeat containing G protein-coupled receptor 5)
- LITAF (lipopolysaccharide induced TNF factor)
- LY96 (lymphocyte antigen 96)
- MARS1 (methionyl-tRNA synthetase 1)
- MLLT11 (MLLT11 transcription factor 7 cofactor)
- MMP7 (matrix metallopeptidase 7)
- MS4A3 (membrane spanning 4-domains A3)
- MYLK (myosin light chain kinase)
- NIBAN1 (niban apoptosis regulator 1)
- NQO1 (NAD(P)H quinone dehydrogenase 1)
- NQO2 (N-ribosyldihydronicotinamide:quinone dehydrogenase 2)
- OSER1 (oxidative stress responsive serine rich 1)
- PIEZO2 (piezo type mechanosensitive ion channel component 2)
- PIR (pirin)
- PMAIP1 (phorbol-12-myristate-13-acetate-induced protein 1)
- POPDC3 (popeye domain cAMP effector 3)
- PPP1R15A (protein phosphatase 1 regulatory subunit 15A)
- RELB (RELB proto-oncogene, NF-kB subunit)
- S100P (S100 calcium binding protein P)
- SEL1L3 (SEL1L family member 3)
- SERPINA3 (serpin family A member 3)
- SERPINF1 (serpin family F member 1)
- SERPINH1 (serpin family H member 1)
- SFRP4 (secreted frizzled related protein 4)
- SH3BGR (SH3 domain binding glutamate rich protein)
- SHMT2 (serine hydroxymethyltransferase 2)
- SLC2A3 (solute carrier family 2 member 3)
- SLC38A2 (solute carrier family 38 member 2)
- SLC38A6 (solute carrier family 38 member 6)
- SLC3A2 (solute carrier family 3 member 2)
- SLC7A11 (solute carrier family 7 member 11)
- SPON2 (spondin 2)
- SQSTM1 (sequestosome 1)
- SULF1 (sulfatase 1)
- TARS1 (threonyl-tRNA synthetase 1)
- TBPL1 (TATA-box binding protein like 1)
- TF (transferrin)
- TGFA (transforming growth factor alpha)
- TGFBI (transforming growth factor beta induced)
- TGIF1 (TGFB induced factor homeobox 1)
- THBS2 (thrombospondin 2)
- TMEM47 (transmembrane protein 47)
- TNFAIP6 (TNF alpha induced protein 6)
- TPBG (trophoblast glycoprotein)
- TPD52L1 (TPD52 like 1)
- TPM2 (tropomyosin 2)
- TTN (titin)
- TXNRD1 (thioredoxin reductase 1)
- VEGFA (vascular endothelial growth factor A)
- WNT5A (Wnt family member 5A)
- YBX3 (Y-box binding protein 3)
- ZBTB10 (zinc finger and BTB domain containing 10)

Decreased expression (47):
- VIM (vimentin)
- AKT1 (AKT serine/threonine kinase 1)
- SCGB2A2 (secretoglobin family 2A member 2)
- RAB2A (RAB2A, member RAS oncogene family)
- PRKCB (protein kinase C beta)
- LRRN3 (leucine rich repeat neuronal 3)
- SUV39H1 (SUV39H1 histone lysine methyltransferase)
- RBPMS (RNA binding protein, mRNA processing factor)
- PAFAH1B3 (platelet activating factor acetylhydrolase 1b catalytic subunit 3)
- S100A7 (S100 calcium binding protein A7)
- GLDC (glycine decarboxylase)
- CCND3 (cyclin D3)
- PUDP (pseudouridine 5'-phosphatase)
- GATA2 (GATA binding protein 2)
- CXCL14 (C-X-C motif chemokine ligand 14)
- GTF2E2 (general transcription factor IIE subunit 2)
- APOD (apolipoprotein D)
- HOPX (HOP homeobox)
- HPGD (15-hydroxyprostaglandin dehydrogenase)
- REEP1 (receptor accessory protein 1)
- CCNF (cyclin F)
- SLURP1 (secreted LY6/PLAUR domain containing 1)
- PI3 (peptidase inhibitor 3)
- CCL19 (C-C motif chemokine ligand 19)
- TYRP1 (tyrosinase related protein 1)
- KRT1 (keratin 1)
- AREG (amphiregulin)
- BNIP3L (BCL2 interacting protein 3 like)
- SPRR2B (small proline rich protein 2B)
- TUBB4B (tubulin beta 4B class IVb)
- NETO2 (neuropilin and tolloid like 2)
- XIST (X inactive specific transcript)
- RAB11FIP1 (RAB11 family interacting protein 1)
- SPINK2 (serine peptidase inhibitor Kazal type 2)
- MLEC (malectin)
- SMC1A (structural maintenance of chromosomes 1A)
- TPSB2 (tryptase beta 2)
- TPSAB1 (tryptase alpha/beta 1)
- FSD1 (fibronectin type III and SPRY domain containing 1)
- SPRR1B (small proline rich protein 1B)
- UBA1 (ubiquitin like modifier activating enzyme 1)
- TRIM29 (tripartite motif containing 29)
- CORO1A (coronin 1A)
- CPA3 (carboxypeptidase A3)
- RABAC1 (Rab acceptor 1)
- KIT (KIT proto-oncogene, receptor tyrosine kinase)
- SPRR1A (small proline rich protein 1A)
